# XRK3F2_Hs 766T

Organism: Homo sapiens
Source: Harmonizome dataset Tahoe Therapeutics Tahoe 100M Perturbation Atlas
Set type: drug perturbation
Association: gene-drug perturbation associations by differential expression of gene following drug perturbation
Measurement: gene expression by RNA-seq

XRK3F2 perturbation in Hs 766T cell line (Tahoe Therapeutics)

Increased expression (100):
CLU, MBNL2, FTH1, MYOF, NFATC2, UBE2H, ABCA1, GBP2, SOD2, AOPEP, ITGB8, CAMK2D, KLHL24, PARP14, HLA-E, DHRS3, IFITM1, OPTN, SEMA3C, CLDN1, GBP4, IFIT2, PLAT, LIFR, TXNRD1,
CD44, IFIT3, NCOA3, TXNIP, PELI2, GPRC5B, RB1CC1, GPRC5A, TMOD3, B2M, EEPD1, ARHGAP21, ELF2, TKT, TNRC6B, RFX2, SQSTM1, PABPC1, ATP9A, PLPP1, B4GALT5, EEF2, KCTD12, IFIH1, ARID5B,
IFI16, PLAC8, GUCY1A1, MX2, MT1E, YBX3, CAMK1D, MX1, CEMIP, SAMD9, ARHGEF28, DENND4C, MARCKS, LITAF, TJP2, N4BP2L2, DSCAM, KYNU, IFI44L, SYNE2, NTN4, DRAM1, TJP1, GLYAT, RSAD2,
TMOD1, NFAT5, NPEPPS, IL6ST, KIF16B, HLA-B, FOXO1, DOK5, RNF213, CDKN2A, UACA, AUTS2, PLPP6, KTN1, CTSA, SAMHD1, SPIRE1, LGR4, CYP1B1, CPLANE1, ALDH3A1, PCM1, UBC, MRPS6, APOL1

Decreased expression (100):
CD55, FLNB, IL1RAPL1, SLC35F3, KCNMA1, STC1, MTSS1, PALM2AKAP2, HIVEP3, INTS6, HMGA2, ALCAM, ITGA6, LRRFIP1, ST3GAL6, HSPA5, RASAL2, ITGA2, NDRG1, MAP4K4, DPYD, LAMC2, PHLDB2, ASPH, BCAR3,
CDK6, ANO1, TMSB10, ADAMTS16, PODXL, PSD3, RCOR1, GRB10, CDH11, ZEB1, MACF1, HM13, FUT8, MYO10, TRIO, HSP90B1, DOCK5, PALLD, CSMD2, ADAMTS6, PLEC, EMP1, ANXA2, GNB1, EGR1,
ATP1B1, PLS3, ASAP2, HSPG2, VCL, RNF217, RALY, HERC4, RABGAP1L, ANKRD11, MBOAT2, PDLIM5, RABGEF1, AKAP13, PTK2, POTEF, SULF2, AMOTL1, RAP1B, F3, PRSS23, MPRIP, S100A10, BLCAP, MAML2,
SMYD3, ITGA3, DUSP6, GBE1, HNRNPA2B1, THSD4, PPARG, MICAL2, DCBLD2, NAV2, SLCO1B3, BRIP1, CAP1, RBM39, CD59, TPT1, SERTAD2, PTMA, ASAP1, ACTN4, LUZP1, NRIP1, SIPA1L3, PYGL, CAPRIN2
